# CPC006 SW948 6H-1541b-11.1

Organism: Homo sapiens
Source: Enrichr library LINCS L1000 Chem Pert
Set type: genes differentially expressed after treatment with a drug or compound
Resource: https://clue.io/

Up-regulated or higher (42):
- AASS (aminoadipate-semialdehyde synthase)
- ADA (adenosine deaminase)
- ADH5 (alcohol dehydrogenase 5 (class III), chi polypeptide)
- AKAP13 (A-kinase anchoring protein 13)
- ANKRD2 (ankyrin repeat domain 2)
- ANXA2P1 (annexin A2 pseudogene 1)
- ANXA2P2 (annexin A2 pseudogene 2)
- ASB6 (ankyrin repeat and SOCS box containing 6)
- ASRGL1 (asparaginase and isoaspartyl peptidase 1)
- AVIL (advillin)
- BAG3 (BAG cochaperone 3)
- C5 (complement C5)
- CCL25 (C-C motif chemokine ligand 25)
- CCND2 (cyclin D2)
- CD40 (CD40 molecule)
- CDHR1 (cadherin related family member 1)
- CYP1A2 (cytochrome P450 family 1 subfamily A member 2)
- EDA (ectodysplasin A)
- ERLIN1 (ER lipid raft associated 1)
- ESR1 (estrogen receptor 1)
- GPR22 (G protein-coupled receptor 22)
- GYS1 (glycogen synthase 1)
- HEMK1 (HemK methyltransferase 1, mitochondrial release factors N(5)-glutamine)
- HNRNPH2 (heterogeneous nuclear ribonucleoprotein H2)
- HTR5A (5-hydroxytryptamine receptor 5A)
- INVS (inversin)
- KDM4A (lysine demethylase 4A)
- KIF18B (kinesin family member 18B)
- LOXL1 (lysyl oxidase like 1)
- NPBWR2 (neuropeptides B and W receptor 2)
- PDE4DIP (phosphodiesterase 4D interacting protein)
- PIK3R4 (phosphoinositide-3-kinase regulatory subunit 4)
- PKP3 (plakophilin 3)
- PMP22 (peripheral myelin protein 22)
- PRKAG2 (protein kinase AMP-activated non-catalytic subunit gamma 2)
- PTK2B (protein tyrosine kinase 2 beta)
- RNF34 (ring finger protein 34)
- SNCA (synuclein alpha)
- SYNGR3 (synaptogyrin 3)
- TAPBPL (TAP binding protein like)
- TARBP1 (tRNA guanosine 2 -O-methyltransferase TARBP1)
- UBR7 (ubiquitin protein ligase E3 component n-recognin 7)

Down-regulated or lower (14):
ARFIP1, C1orf35, C6orf62, CACNB1, CADM4, CCNC, CD7, CYP51A1, DNAJC1, DSG2, EPOR, EYA2, FUT9, NAXD
